Organism: Mus musculus
Source: Enrichr library RNAseq Automatic GEO Signatures Mouse
Set type: genes differentially expressed between conditions of a GEO RNA-seq study

Up-regulated or higher (250):
1500009L16Rik, Abcb9, Acly, Acsl5, Actb, Actg1, Actr3, Ahcyl1, AI987944, Ak3, Akt1, Amn, Anp32e, Anxa6, Ap1s2, Arhgap1, Arhgdib, Armc1, Arpc3, Arpc5, As3mt, Atad1, Atp8b2, Rad54l, Aurka,
Aurkb, Bcl2l13, Bin2, Birc5, Btbd10, Bub1, Camk2b, Cant1, Capns1, Capza1, Carhsp1, Ccm2, Ccna2, Ccnb1, Ccnb2, Cd200, Cd226, Cd2bp2, Cd48, Cdan1, Cdc20, Cdc20b, Cdc25b, Cdc42, Cdc45,
Cdc6, Cdca3, Cdca8, Cdk1, Cdk2, Cemip2, Cenpa, Cenpw, Cep55, Cfap410, CH25-588N10.2, Chaf1a, Chaf1b, Cks1b, Clic1, Clk4, Coro1a, Cstf1, Ctsd, Cyp51, Deaf1, Dek, Dennd4b, Depdc1a, Dera,
Dmxl1, Dsn1, Dut, E2f2, Ech1, Efcab11, Eif4h, Elf2, Elmo2, Eogt, Epdr1, Esyt1, Ezh2, Fam185a, Fbxo5, Filip1l, Fkbp5, Galnt1, Gapdh, Gm13167, Gm13237, Gm15387, Gm7336, Gnai2, Gnpda1,
Gpat3, Gpr55, Grhl2, H2az1, Haspin, Hdac1, Hells, Hif1a, HIST1H2AP, Hmgb2, Hmgn2, Hmmr, Hsp90b1, Idh3a, Ifi27l2a, Ints7, Ipmk, Itgb1, Itgb7, Kdelr2, Kif19a, Kif22, Kif23, Kif2c, Klf10,
Klra8, Klrb1b, Kpna2, Laptm5, Las1l, Lgals1, Lgals3, Lig1, Lin9, Lmnb1, Lrp10, Luc7l3, Lysmd2, Mad2l1, Mapk1, Mcm2, Mcm3, Mcm4, Mcm5, Mcm6, Mettl15, Mis18bp1, Mki67, Morn2, Mtch1,
Naa40, Nap1l1, Ncapg, Ncaph, Nphp4, Nploc4, Nsd2, Nuf2, Nup62, Nusap1, Ociad1, Oga, Ovol2, Parvg, Pclaf, Pdia3, Ggt1, Pkm, Polr2m, Popdc2, Ppil1, Ppp1ca, Ppp2r5c, Prkar1a, Prkcb,
Prss16, Prss34, Psat1, Rab22a, Rac2, Racgap1, Rad51ap1, Rap1b, Rasa3, Rasgrp2, Rbbp7, Rbl1, Recql, Rnf14, Rora, RP23-145I16.3, Rrm1, Rrm2, S100a10, S100a4, S100a6, Sbk1, Sec23b, Selplg, Serpinb9,
Sfrp4, Sh2d1b1, Sh3bp5l, Sirt2, Ska2, Slamf1, Slamf6, Slbp, Slc43a3, Slu7, Smc2, Spc25, Spef1, Srek1, Srsf10, Ssc4d, Ssrp1, Stip1, Stk38, Stmn1, Tacc3, Taf12, Tbx21, Tcf19, Tk1,
Tmem154, Tmpo, Top2a, Trav6d-7, Trav6n-7, Tuba1b, Tuba1c, Tubb4b, Tubb5, Uba2, Ube2c, Ube2r2, Usp1, Vamp8, Wdr90, Rad51, Ybx3, Ywhah, Zfp467, Zfp760, Zfp808, Zfp868, Zfp874a, Zmym1, Zw10

Down-regulated or lower (250):
Cdr2, Ccdc107, Coch, Slc3a2, Magi3, Tet3, Acaca, Pim2, Fam241a, Arvcf, Il7r, Gm2666, Rbpj, Brix1, Fam199x, Usp2, Klf6, Arap2, Pla2g6, Mettl1, Lars2, Leng8, Nek9, Rrad, Btg1,
Marchf7, Ifi47, Rnf123, Gm7609, Dhx37, Magi2, Ncr1, Abhd4, Rln3, Gprasp2, Phactr3, Junb, Hba-a1, H2ac18, Speer1d, Akap13, Dusp1, Irs2, Gpc1, AC149090.1, Epha5, Fosb, Adrb2, Kmt2a, Treml6,
Nr3c2, Dmrta1, Celsr1, Arhgap31, Tmem141, Pwp2, Bend3, Ctla4, Copz2, Il2ra, Trgv1, Stxbp1, Prorp, Tpbgl, Sack1h, Rgs1, H2ac19, Dlgap4, Foxp1, Sbf1, Mybbp1a, Epha3, Ddc, Gm17131, Trgv2,
Neurl3, Exosc4, Mxd1, Dcdc2b, Igtp, Zfp36, Atg10, Txlnb, Maneal, Coq3, Igkv8-21, Pkd1, Mrm1, GM10721, Jchain, Cyp2s1, Csprs, Itpkb, Maf, Ctla2b, Gga3, Mtmr4, Foxred1, Myadm, Ctla2a,
Utrn, Btg2, Mafk, Id2, Dyrk4, Snhg16, Gm21769, Gm16077, Srrm2, Sell, Ralgps2, Atg2a, Fam168b, Bcl2, Tbc1d4, Cd69, Sntb1, Pex6, Herc2, Arhgap39, Sbsn, Slc26a11, Rras, Tfdp2, Hspbp1,
Alas2, Prss12, Fos, Pou2f1, Ier3, Cnn3, Antxr2, Rhoh, Tnfaip3, Kmt2d, Atxn7l1, Timcc, Il4ra, Nfkbia, Plcxd2, Rasal3, mt-Co1, Usp36, Aldh4a1, 2900026A02Rik, Slc16a5, Agk, Ca5b, Speer1n, Dock10,
Rmdn1, Zdhhc15, Ktn1, Ltb, Nfatc2, H2-M2, Satb1, Cd72, Rabac1, 4930523C07Rik, Josd1, Matcap2, Il4, Ppp1r3e, GM42419, Nr3c1, Trgc4, Serpina3f, Rnf43, Card6, Smad1, Ifi44, Ms4a4a, Trgc2, St8sia6,
Aqp9, Cfap126, Znrf3, Penk, Gm4841, Fcrla, Wls, Rgs2, Ccnd2, Lrrc45, Serpina3g, Iigp1, Zfp831, Igkc, Cxcl10, H1f2, Hbb-bt, Hlx, Igfbp4, Klre1, Serpina12, Map1s, Rasd2, Ccr1, Actrt3,
Bin3, Adgrg5, Lbp, L3mbtl3, Jun, Gca, Cebpb, Gm17132, Srsf5, Trgv4, Zfp318, Ttn, Pde7a, Cd19, Eomes, Cdk20, D3Ertd751e, Entrep3, Chrne, Hba-a2, B430305J03Rik, Ly6g5b, Il1rl2, Nek8, Tmem176a,
Socs3, Plod3, Atp2b2, Wdr4, Tent5c, Myc, Tdrd7, Zfp180, Ccr7, Gm2663, Ifnz, Afdn, Dmtf1, Irf2bp2, Icmt, Card9, Ddx31, Gp9, Xpr1, Il13ra1, Hbb-bs, Jund, Avl9, Iigp1c, Mrps18b

Set: Exhausted Respond Pd-1 Blockade GSE118201 1
Study: GSE118201
